CSF1R
Homo sapiens, Harmonizome dataset LINCS L1000 CMAP CRISPR Knockout Consensus Signatures

colony stimulating factor 1 receptor. The protein encoded by this gene is the receptor for colony stimulating factor 1, a cytokine which controls the production, differentiation, and function of macrophages. This receptor mediates most if not all of the biological effects of this cytokine. Ligand binding activates the receptor kinase through a process of oligomerization and transphosphorylation. The encoded protein is a tyrosine kinase transmembrane receptor and member of the CSF1/PDGF receptor family of tyrosine-protein kinases. Mutations in this gene have been associated with a predisposition to myeloid malignancy. The first intron of this gene contains a transcriptionally inactive ribosomal protein L7 processed pseudogene oriented in the opposite direction. Alternative splicing results in multiple transcript variants. [provided by RefSeq, Dec 2013] (NCBI Entrez Gene Database, 1436)

Link: https://ncbi.nlm.nih.gov/gene/1436
Set type: gene perturbation
Association: gene-gene associations by differential expression of gene A following perturbation of gene B
Measurement: gene expression by L1000 assay

Increased expression (250):
SSBP2, LCN2, CRISP3, PDZK1IP1, FLRT3, PLAAT3, MSLN, SPINK1, ADO, PLK2, CHAC1, AMOTL2, TUBA4A, DNAJA3, CDA, FOLR1, ECM1, SMC1A, KLK11, PEG10, AMIGO2, G0S2, HSPA1A, CITED2, TFPI2,
S100A12, KLK10, BST2, LYPD1, ARHGAP29, CLC, SLPI, ASNS, BEX4, IPO13, MMP1, ANXA3, ITGA3, H2BC5, GULP1, MID1IP1, RFTN1, H2AC6, PLXNC1, MICAL2, PXDN, H2BC12, MGLL, PDGFC, WT1,
SERPINB2, SCG5, ELANE, SULT1C2, PRSS3, RHOD, EPHA2, CD55, QPCT, NEAT1, TAX1BP3, PKD1P1, RFX5, CRISPLD2, PLEKHM1, EGR1, KLK5, PKD2, TGFB1, BICC1, MN1, PFKM, CEACAM6, KDM6A, TGM1,
PLBD1, ELF4, BCAT2, MYH10, SMAD7, DYNLL1, MPRIP, NELL1, HTRA1, GLS, FN1, GOLM1, SLC3A1, AGRN, UBR4, MAGED1, ACTN4, XIC, BGN, BTG2, ZBED2, PRKCI, PLAAT4, GAB2, PLXNB2,
S100A11, PIEZO1, EPHX1, DMTF1, CTSA, CA2, PRG2, DNAJB2, SPINT1, CFB, SKIC2, IL32, GABRE, DEFA4, YTHDF1, MAP7D1, IRAK1, MMP2, MGRN1, PIK3CD, EGR2, HOMER3, AHNAK2, GSTP1, MICAL1,
NXN, EPS8L1, PILRB, FUT8, STK38, FAM111A, MIR22HG, ZDHHC11, DOCK9, RNF167, FAM50A, INPPL1, LAMB3, VNN1, CDR2L, MAPK8IP3, RAP1GAP2, CDC42EP3, GNAS, ARMCX1, AURKB, STC2, CD70, GAREM1, SMG7,
S100A4, INAVA, PKM, GPX3, RAB5IF, MNT, SCNN1A, RRP12, CTSG, SLC38A1, COL9A2, BRD4, SLC7A7, CTNND1, OSBPL9, SST, EIF4G3, ABCF3, H1-2, RBCK1, TUG1, TIPARP, MYH9, MS4A3, SLC7A8,
HBD, LSM5, LGALS3BP, AOPEP, ATG2A, AZU1, BAZ2B, TTC39A, ALDH2, RIPK4, NPIPA1, CCNE1, PTGER3, GALNT3, G6PD, MICALL2, COL16A1, MCM2, THBS2, HGF, CTSE, HMOX1, SLC20A1, CTSV, EHD2,
ATF3, TNS1, IGF2R, NOP2, PICALM, SMPD1, KRT18, SPATA20, FAM193A, BMP2, RBM47, EIF3B, LAMA5, DDX3X, IGLL1, PPP2R3A, ZSWIM8, JCHAIN, REC8, FRMD4B, PRPF3, SLIT2, EDRF1, MMP7, CRYAB,
SC5D, DUSP5, NKTR, MINK1, EHD1, ZNF83, COL6A1, SEMA3B, TIMP1, FZD2, AP3D1, CDV3, SLTM, PTK2B, TMEM147, PAM, SYNE3, TNFSF9, CDH6, DEFB1, ORMDL2, ADGRL2, ESR1, NPC1, SLC7A1

Decreased expression (249):
GLUL FCGBP NTRK2 OLFM1 TIMM22 SERPINF1 PDE4B SLC5A6 MMP12 HSPB1 F3 LITAF TFPI EIF1AY SDC2 FABP7 HEY1 NEBL SELENOP SERPINA3 MYBPC1 VSNL1 KDM5D SPARCL1 S100A7
MAP2K6 SCRG1 KRT5 CLDN8 ASCL1 TUBB2A RARRES1 ABCG2 GPM6A SAT1 LYN ANG RBBP4 PIR CLU HNMT DIO2 PLA2G2A TNC DRC9 PTPRN2 CSTA DMD CNR1 AQP4
TMEM14A PTPRZ1 GPR37 MAP7 NDRG2 TMEM158 TMT1A MSX1 F12 IRF6 RBM3 GRB7 PLPP3 PCSK1 PIPOX LRP4 ACTG2 SATB2 TFF3 WFDC1 CTNNB1 COG7 HILPDA FGFR3 OPHN1
GPM6B SYT1 SCD5 DAXX SRC PIP LCP1 CXADR DDX3Y PRPS2 ITIH2 RCAN1 PCCA NES CHN1 FABP5 GABRP RPS4Y1 TAF9B ENPP1 DIRAS3 HMGB2 ADH1B A2M ENPP2
ADORA2B ROBO1 ECI2 ACOX2 BAALC CLCA4 SERPIND1 CRABP1 RUBCNL TFF1 COG5 PCOLCE2 GNG4 CTNNA2 HSD17B6 CHST7 APOC2 ISG20 TOX3 GPX2 SNAP25 BPHL SLC16A1 ATG5 HAT1
UQCRC2 PADI2 TYRP1 INSM1 KCNJ2 DHTKD1 TIMP4 CYP27A1 TMEM100 IL17RB EDNRB S100B SLC17A5 DHRS3 ADAMDEC1 TMEM268 AGPAT5 SLC27A5 CCNA2 QRSL1 PDLIM1 PLP1 LYVE1 SLC27A2 SLC6A1
NXT2 CHI3L2 GLUD2 POLE2 SPTBN1 MYLK SELE FABP1 SOD1 SCGB1A1 ZNF226 PID1 EIF2S3 LYRM4 TSPAN31 MUC2 CLCA1 EPAS1 AQP1 PBK FKBP5 HPR SLC15A2 GFAP PRIM1
FMO3 NUCKS1 CD59 PLPPR4 GSTO1 DCXR GCLC IFT52 ACTR6 RHOA KRT13 CD163 PECR EIF5A SORD TGFBR3 CPQ AQP9 PCK1 RELN TXNIP SCAMP1 CRK ALDH5A1 SLC1A3
TCF7 FERMT2 BCL2A1 PMP2 CHPT1 REG3A SLC26A3 SSR3 CDO1 SERPINC1 TSC22D1 WWTR1 ALPL CHRDL1 GLUD1 NIPSNAP2 CSRP2 PITPNC1 FMO4 ZNF652 ANXA6 CNN3 PGAP3 NUDT21 RAPGEFL1
SLC22A4 LARS1 SLC1A2 PRDX4 LGALS9 CFHR2 NOX1 CPB2 TMEM38B UGP2 RNGTT SORBS1 PDLIM3 CYFIP1 PENK GABRB1 HMGCS2 GMDS SYNM MLF1 FAR2 TRMT2B SORBS2 IFNGR1
